Silenced gene: EPS8L2
Species: Homo sapiens
Database: CM4AI KOLF21J CRISPRi Gene Perturbation Atlas, Harmonizome

Up-regulated genes (186):
ACTL8, ADAM8, ADGRD2, ALAS2, ALG10B, ALOXE3, ANXA2R, AP5B1, APOA2, APOBEC3A, ARL6IP4, ARSF, AZIN2, BEND6, BHLHA9, BPIFB4, BTNL8, BTNL9, C11orf87, C22orf42, CA1, CARNS1, CCDC197, CD27, CD28,
CDC42SE1, CFB, CHRM4, CIROZ, CLDN9, CLEC19A, CLEC1A, COX7A1, CPB2, CRX, CT47B1, CTAGE9, CTF1, CWH43, CXXC4, CYBA, DEFB108B, DOCK6, DRC7, EFCAB3, EFCC1, EIF3H, ENPP3, EPS8L1, ERVV-2,
F13B, F2, FANCB, FBXO30, FKBP3, FOXJ1, FSHR, GARIN2, GFI1B, GJB3, GLYCTK, GSTT2B, GYS2, H3-4, HAPSTR2, HEY1, HGD, HIGD1C, HMOX1, HNF1A, HNRNPM, HORMAD1, HTR3E, IL18R1, IMMP2L,
IMPG2, INHBA, ITGB7, ITIH6, KCNH4, KLK14, LCN15, LOC122526780, LRRC63, LRRN4, LTBP2, LTBP3, LURAP1L, MACROH2A1, MAGIX, MILR1, MORN5, MPL, MRFAP1, MRNIP, MT1X, MYEOV, MYH13, MYLK2, NCF1,
NFIX, NPAS4, NPIPA6, NPIPB15, NPM2, NRGN, OOSP3, OPTC, OR2B6, OR4N2, OR9H1, OR9Q1, OSR2, P2RX1, PADI6, PAX5, PAX8, PCDHGA12, PCDHGB2, PDE6A, PEX11A, PGLYRP2, PITX3, PLA2G2C, PLET1,
POU3F4, PPP1R27, PPP1R3G, PRB2, PRDM12, PRR15L, PRSS41, PTGER2, PTP4A1, PTPN22, RAB40C, RAN, RAPSN, RGS11, RIMBP2, RNASE1, RNF19A, RSPH4A, SAMD9, SCX, SEPTIN12, SERINC4, SLC16A11, SLC25A21, SLC25A41,
SLC30A3, SLC6A20, SMYD1, SPAM1, SPATA22, SPDYE9, SPHK1, SPRR2E, SPRR2F, SPTA1, STK31, STRC, STXBP1, SUV39H2, TAFA3, TAL2, TCAP, TEKTIP1, TGM6, TMC2, TMEM255A, TMIGD3, TNMD, TRAIP, TRIM7,
UGT1A8, UTP6, VCX3A, VPREB3, VWA3A, VWA3B, YLPM1, YY2, ZNF263, ZNF441, ZNF474
